ZDHHC7
Homo sapiens, CM4AI KOLF21J CRISPRi Gene Perturbation Atlas, Harmonizome

Up-regulated genes (195):
IGFLR1, PNLIPRP3, UNC13C, CARMIL3, ZC3H12D, PMP2, TTR, GSTO2, MS4A12, CFAP99, MSLN, C2CD4A, EDN3, SLC22A24, ZFX, GNA15, VSIG2, MUC20, KCNT1, CCDC198, FAM90A26, GMFG, TGM1, UBA3, SMPX,
FAM240A, NUDT21, LIMS3, ACY3, CLTA, IHH, GLUD2, UBE2NL, SELPLG, NCKAP1L, CX3CL1, TSSK1B, C1orf232, CA6, THG1L, SYCP2, TDRKH, NLRP4, GPX5, PRSS54, ZNF541, DUSP26, UBFD1, CHRNA1, HCCS,
LHX5, NUTM2D, PROZ, MYO1G, H4C6, ZNF436, CKMT2, ODAM, NPIPA8, ACRBP, C20orf204, REEP1, NHLRC1, HMGCLL1, IFITM10, CYSLTR1, TAS2R40, MBD3L3, TMEM45B, KRTAP2-3, ECM1, CETP, SACK1D, AKNAD1, CRIM1,
PIK3R6, OLAH, UTS2B, PAGE2B, LAPTM5, RAX, C7orf57, ERO1A, CPQ, CD82, TMEM82, DYNLT4, SLAIN2, GMNC, IL4, LAMB3, TPBGL, PTPRH, NIF3L1, CHIT1, SCRT1, LAX1, DPAGT1, CFAP45, PGAM4,
DFFA, DHRS9, CPT1C, CD226, WDR64, NR4A3, BSX, SLC6A5, RRP36, KLF1, PNMA6F, RETSAT, CHRNB3, ZDHHC17, CELF6, TMC2, CRYZL2P-SEC16B, BCL2L12, MFAP5, SFTPB, SPHK1, SPOP, PLA2G4E, TMEM184A, AKR1C8,
PHKA1, FOXL1, COPS7B, PKDREJ, NAA16, EMCN, KCND3, SRFBP1, GPR85, TLR8, TRAT1, CCDC152, ANXA2R, SOWAHA, ADAM18, THSD8, HSPB7, SPANXC, LYLDT1, PTGS2, SCGB1A1, SIX4, PALMD, CFAP157, PPP1R3G,
GLIPR1L2, CAMK2A, CIC, PRPH, FBXL8, PADI4, ANKRD62, UTS2R, TCIM, ZSCAN4, RAB36, TERB1, MOBP, ADAMTS20, SH2B1, SHISA3, SAMD5, IFRD2, GRK1, SLC30A2, PDE3A, ICAM2, DES, TUBB3, RPL13,
ALPI, C18orf63, CRH, NPIPB8, ISX, SLC34A3, MGP, MNX1, SVBP, SLC27A3, SLITRK1, OTOP3, DPRX, ALDOB, TIGIT, SLC39A2, TTC21B, IGIP, FOSB, KLK12
